Organism: Homo sapiens
Source: CM4AI KOLF21J CRISPRi Gene Perturbation Atlas, Harmonizome

Up-regulated genes (370):
AASS, ABCB9, ACOX1, ACR, ACSF3, ADCY9, ADGRL2, AKAP7, AKR1C2, AKR7L, ALPG, ANKRD30BL, ANKRD33, ANKRD40CL, ANKS1B, AP1B1, AP1S2, APOD, APOH, ARHGAP32, ARHGAP33, ARHGEF10, ARMCX5-GPRASP2, ASB12, ASCL2,
ATAD3C, ATL1, ATOH7, AUTS2, BAAT, BAHCC1, BCL11B, BCO1, BNC2, BUD23, C19orf67, C2orf68, C6orf58, CABP1, CALML6, CAPNS1, CBFA2T3, CBX2, CD24, CD27, CD86, CDC42EP1, CDH17, CDHR5, CDK14,
CDK5R1, CECR2, CELF2, CFAP157, CFAP97D2, CHD4, CHI3L2, CHPF2, CHRM4, CHRNA1, CHSY3, CIMIP1, CKM, CLCA4, CLDN14, CLMB, CNR2, COPZ2, CPNE4, CRACDL, CTHRC1, CTSE, CTSF, DAB1, DAO,
DDX17, DHRS11, DLG2, DLGAP1, DMP1, DMRTB1, DNAJB14, DOCK4, DOP1A, EBI3, ECM1, EFCAB12, EGR4, ERVW-1, ESCO1, ESPNL, ETV7, EXOC1L, EZH2, FABP12, FADS6, FAM199X, FAM237B, FGR, FIMP1,
FOXN3, FOXP1, FSHR, FST, FUT6, FZD3, GABRA4, GABRR1, GALK1, GARIN1B, GCNT3, GGACT, GGT5, GIMAP7, GJA1, GJA9, GJD2, GLUD2, GNAT3, GNG2, GNG4, GNG8, GNRH2, GOLGA8B, GOLGA8N,
GPM6A, GPR150, GPR151, GPR35, GPR75, GRAPL, GRID2, GRM5, GRPR, GRXCR2, GSTT2B, GTSE1, GXYLT2, H1-3, H2AJ, HAPLN2, HAS2, HEATR9, HES6, HIPK2, HKDC1, HNF1B, HPD, HPX, HRCT1,
HS6ST3, ICAM2, IDH3G, IFT20, IL33, INTS11, IQSEC2, ITGA2, JARID2, KASH5, KCNAB2, KCNG3, KCTD6, KDM1A, KDM4C, KDM5B, KIAA0825, KIAA1755, KLHL33, KNG1, L1TD1, LAMB4, LILRB1, LINGO2, LOC124909439,
LOXL4, LRCH1, LRFN5, LRP1B, LRRC34, LRRC39, LRRD1, LUZP2, LYPD5, LYZ, MAGEB1, MAGED4B, MAGI2, MAP3K5, MAP3K7CL, MAPK11, MCUB, MDH1B, MEOX1, METTL21C, MEX3D, MIP, MLLT10, MOCS2, MPO,
MPPED2, MRPS9, MS4A18, MT1F, MTA3, MTUS2, MUC17, MUC22, MUC5AC, MYH13, NALF1, NAP1L3, NAV3, NCAPD3, NINL, NKAIN2, NKX2-2, NLRP3, NPFFR2, OAS2, ODAD1, ODF1, OR2G6, OR2L2, OR52N2,
OVOL3, OXT, PAN2, PCDH7, PCDHA9, PCDHAC1, PCYT1A, PDCL2, PDK1, PDLIM1, PGAM4, PHF19, PHF24, PI16, PKP3, PLA2G12B, PLGLB2, PLS3, PODXL, PPA1, PPFIA3, PPP2R2B, PRDM12, PROKR1, PRSS37,
PRXL2B, PSMB8, PTN, PTP4A1, PTPRD, PTPRG, PTPRK, PTRHD1, PURG, PXDNL, RAB18, RAB2B, RAB6D, RASL10A, RBFOX1, RBM4, RBP1, RELN, RFLNB, RGS7, RHOT2, RIMS1, RIMS2, RIPK4, RORA,
RRAD, RSPO1, RUNDC3B, RUNX3, SCGB3A2, SCN9A, SEC63, SEMA3D, SEMA6A, SGCE, SLC17A8, SLC22A10, SLC22A9, SLC24A2, SLC24A5, SLC26A1, SLC2A13, SLC30A3, SLC35D4, SLC39A12, SLC5A9, SLC6A13, SLC8A1, SLC9A2, SLC9A5,
SLX1B, SMIM40, SNTG2, SORBS2, SOWAHB, SPATA25, SPATS1, SPDYE9, SPINK4, SPINK6, SRMS, ST18, SUN1, SYNRG, SYT1, SYT6, SYTL4, TAF5L, TBC1D28, TCP11, TENM3, TES, THRB, TMEM132E, TMEM139,
TMEM150B, TMEM170B, TMEM33, TMSB4X, TNFRSF13B, TNFSF15, TPRKB, TRADD, TRAF5, TREH, TRIM7, TRMU, TRPC5, TSC22D2, TTF2, TUBB3, TUBB8, UBE3C, UCKL1, UCN, UNC45B, UPK3BL2, UTS2, VAV3, VAX1,
VAX2, VSX2, WAS, WDR46, WFDC2, WFDC5, WIPF1, WNK1, WNT9B, ZBTB8A, ZDHHC15, ZIC4, ZNF230, ZNF280A, ZNF429, ZNF451, ZNF471, ZNF483, ZNF608, ZW10

Silenced gene: KMT2D
